# CRCGN009_HEPG2_24H:J15

Organism: Homo sapiens
Source: Harmonizome dataset Carcinogenome Chemical Perturbation Carcinogenicity Signatures
Set type: small molecule perturbation
Association: gene-small molecule perturbation associations by differential expression of gene following small molecule perturbation
Measurement: gene expression by L1000 assay

DMSO perturbation at 24 h in HEPG2 (Carcinogenome)

Increased expression (50):
- E2F2 (E2F transcription factor 2)
- CIAO3 (cytosolic iron-sulfur assembly component 3)
- CYCS (cytochrome c, somatic)
- BACE2 (beta-secretase 2)
- ST3GAL5 (ST3 beta-galactoside alpha-2,3-sialyltransferase 5)
- EVL (Enah/Vasp-like)
- TBXA2R (thromboxane A2 receptor)
- LCN2 (lipocalin 2)
- ANO1 (anoctamin 1)
- HOXA10 (homeobox A10)
- RELB (RELB proto-oncogene, NF-kB subunit)
- AMDHD2 (amidohydrolase domain containing 2)
- DYRK3 (dual specificity tyrosine phosphorylation regulated kinase 3)
- MAST2 (microtubule associated serine/threonine kinase 2)
- PPARG (peroxisome proliferator activated receptor gamma)
- DCUN1D4 (defective in cullin neddylation 1 domain containing 4)
- MCM3 (minichromosome maintenance complex component 3)
- GARRE1 (granule associated Rac and RHOG effector 1)
- PNKP (polynucleotide kinase 3'-phosphatase)
- LYN (LYN proto-oncogene, Src family tyrosine kinase)
- CCL2 (C-C motif chemokine ligand 2)
- MEF2C (myocyte enhancer factor 2C)
- UBQLN2 (ubiquilin 2)
- PFKL (phosphofructokinase, liver type)
- STIMATE (STIM activating enhancer)
- LOC122526780 (uncharacterized LOC122526780)
- ABCC5 (ATP binding cassette subfamily C member 5)
- HDGFL3 (HDGF like 3)
- INPP4B (inositol polyphosphate-4-phosphatase type II B)
- POLE2 (DNA polymerase epsilon 2, accessory subunit)
- NAPG (NSF attachment protein gamma)
- RAB31 (RAB31, member RAS oncogene family)
- MAP7 (microtubule associated protein 7)
- JADE2 (jade family PHD finger 2)
- TGFB3 (transforming growth factor beta 3)
- CCNF (cyclin F)
- STK10 (serine/threonine kinase 10)
- AP1B1 (adaptor related protein complex 1 subunit beta 1)
- SH3TC1 (SH3 domain and tetratricopeptide repeats 1)
- ABHD6 (abhydrolase domain containing 6, acylglycerol lipase)
- CCNA1 (cyclin A1)
- TBP (TATA-box binding protein)
- GNAI1 (G protein subunit alpha i1)
- RENBP (renin binding protein)
- PHKG1 (phosphorylase kinase catalytic subunit gamma 1)
- PYGM (glycogen phosphorylase, muscle associated)
- KDM5A (lysine demethylase 5A)
- BEND5 (BEN domain containing 5)
- GATA3 (GATA binding protein 3)
- RWDD2B (RWD domain containing 2B)

Decreased expression (38):
- CASP7 (caspase 7)
- MAPK13 (mitogen-activated protein kinase 13)
- LDHD (lactate dehydrogenase D)
- KDM3A (lysine demethylase 3A)
- IARS2 (isoleucyl-tRNA synthetase 2, mitochondrial)
- PLEKHJ1 (pleckstrin homology domain containing J1)
- CD58 (CD58 molecule)
- TLCD3A (TLC domain containing 3A)
- DHRS7 (dehydrogenase/reductase 7)
- UBE3C (ubiquitin protein ligase E3C)
- HMG20B (high mobility group 20B)
- DSG2 (desmoglein 2)
- BLCAP (BLCAP apoptosis inducing factor)
- ZMIZ1 (zinc finger MIZ-type containing 1)
- PCNA (proliferating cell nuclear antigen)
- HERPUD1 (homocysteine inducible ER protein with ubiquitin like domain 1)
- PPP2R3C (protein phosphatase 2 regulatory subunit B''gamma)
- SLC25A13 (solute carrier family 25 member 13)
- ADI1 (acireductone dioxygenase 1)
- FIS1 (fission, mitochondrial 1)
- TM9SF3 (transmembrane 9 superfamily member 3)
- ITGB1BP1 (integrin subunit beta 1 binding protein 1)
- SLC7A5 (solute carrier family 7 member 5)
- ACAA1 (acetyl-CoA acyltransferase 1)
- NT5DC2 (5'-nucleotidase domain containing 2)
- NISCH (nischarin)
- VPS54 (VPS54 subunit of GARP complex)
- EGF (epidermal growth factor)
- MTX2 (metaxin 2)
- WASHC4 (WASH complex subunit 4)
- TLR4 (toll like receptor 4)
- GNAS (GNAS complex locus)
- OXA1L (OXA1L mitochondrial inner membrane insertase)
- CTNND1 (catenin delta 1)
- SLC35F2 (solute carrier family 35 member F2)
- EXT1 (exostosin glycosyltransferase 1)
- CCNB2 (cyclin B2)
- SHTN1 (shootin 1)
